Organism: Rattus norvegicus
Source: Enrichr library DrugMatrix
Set type: genes differentially expressed in rat or human cells and tissues after a compound
Resource: https://ntp.niehs.nih.gov/drugmatrix/

Up-regulated or higher (270):
Aadat, Abcb11, Abcc3, Acads, Acsl3, Acsl4, Adora1, Adra1b, Adra2b, Adtrp, Akap4, Akr7a3, Alb, Amacr, Amfr, Anapc2, Ang, Aox1, Apoa1, As3mt, Asgr2, Asic3, Atp5f1a, Atp5f1c, Atp5mf,
Atp5po, B3gnt7, Banf1, Bcap31, Bkgd, Brk1, C3, C5h1orf210, C8b, C9h2orf69, Capn9, Ccdc167, Ccng1, Ccr5, Cct2, Cd14, Cdc45, Cept1, Cfi, Chpt1, Clu, Col18a1, Commd6, Cope, Cpped1,
Cr1l, Creb1, Creg1, Ctsl, Cyb5a, Cyp1a1, Cyp1a2, Cyp1b1, Cyp2c11, Cyp2c6, Cyp3a18, Cyp3a23-3a1, Cyp3a9, Dars1, Dhrs3, Dnajc3, Uox, Dph3, Dusp11, Ebpl, Eci3, Eif2s1, Eif2s2, Eif3h, Enpp3,
Ephx1, Etfb, Fahd2a, Fbxw5, Fkbp11, Foxn3, Fth1, Furin, Gatad2b, Gch1, Gchfr, Gclc, Gclm, Gdf11, Ghdc, Glrx3, Gpha2, Gsta2, Gstm1, Gsta3, Gstt3, Hikeshi, Hrg, Hsd17b10, Hsd17b12, Hspb8,
Hspe1, Hypk, Ibsp, Icam1, Ilk, Irak1, Isca2, Isyna1, Katnbl1, Kcna2, Kmt2b, Lactb2, Lage3, Lamp2, Ldhd, Leng9, Lsr, Luc7l2, Map2k5, Mat1a, Mbl1, Me1, Mgmt, Mgst1, Mif,
Mrnip, Mrpl15, Mrpl41, Mrpl53, Mrps35, Mrps5, Mst1, Mtss1, Mtus1, Myd88, Naxd, Naxe, Ndfip1, Ndufa3, Ndufb5, Ndufb7, Ndufb8, Ndufs2, Ndufv2, Nme2, Nop10, Nqo1, Nsa2, Nupr1, Orm1,
Os9, P2rx2, Pabir1, Pacc1, Paics, Park7, Pbld1, Pcca, Pdcd6ip, Pebp1, Perp, Pfkfb1, Pgap6, Pgrmc1, Pip5k1c, Pklr, Pld2, Pold4, Pon2, Ppcs, Ppm1f, Ppp1ca, Prdx1, Prdx4, Psma4,
Psmb3, Psmb4, Psmb7, Psmd4, Psme4, Ptpn7, Rab5if, Rai14, Ran, Rbbp7, Rbm25l1, Reep6, Rexo2, RGD1564906, Rnaset2, Rnf139, Rnls, Rpl29, Rpl32, Rpl35a, Rpl39, Rpl6, Rps10, Rps17, Rps19,
Rps20, Rps3a, Rps5, Rps7-ps20, Rps8, Rpsa, Rrp7a, Sars1, Sdc2, Selenbp1, Selenof, Selenoh, Serpina10, Serpina3m, Shmt2, Slc10a1, Slc22a18, Slc39a4, Slc7a12, Slc7a7, Slk, Slpi, Smad5, Smpdl3a, Sod1,
Sod2, Son, Sparc, Spon2, Spop, Sqor, Stard10, Stmn1, SULT1C1, Tacr1, Taldo1, Tarbp2, Tbca, Tgoln2, Tln2, Tmed2, Tmem150a, Tmem205, Tmem208, Tmem223, Tmem97, Tmt1a, Tnfrsf11b, Tnfsf12, Tpsb2,
Trap1, Trappc6a, Trnt1, Tusc3, Txn1, Ugdh, Ugp2, UGT1A6, Ugt2b15, Unc5a, Uqcrh, Vmp1, Vps33b, Vps51, Vrk3, Wfdc2, Xirp1, Xylb, Ywhag

Down-regulated or lower (330):
Abcc6, Abhd14b, Abhd2, Abi1, Acaa2, Acadl, Acadm, Acadvl, Acox1, Acox2, Acsl1, Adh1c, Adi1, Adipor2, Adora3, Ahcy, Aif1, Akr1c14, Akr1d1, Alad, Alas2, Alcam, Aldh3a2, Ammecr1l, Apcs,
Apoa2, Apoa5, Apoc1, Apoe, Aspg, Tat, Atp1b1, Atp2b1, Atp5f1d, Atp5mc2, Atp6ap2, Avpr1a, Baat, Babam2, Bri3, Bsg, Bzw1, C1qa, C1qb, C1qc, C4bpa, C4bpb, C5l1, C9, Ca3,
Canx, Carhsp1, Cavin3, Cbs, Ccdc47, Ccl6, Cd302, Cd63, Cd74, Cdc42, Cdc50a, Cdh1, Cdo1, Ces1c, Chkb, Cib1, Cideb, Cisd1, Clec4f, Clk4, Clp1, Comt, Cops4, Cops9, Cp,
Cpa1, Cpb2, Cpq, Cpt1a, Crot, Csad, Csde1, Csrp1, Cth, Ctla2a, Ctsf, Ctss, Cxcl12, Cxxc5, Cycs, Cyp2a2, Cyp2c22, Cyp2e1, Cyp7a1, Dab2ip, Dcxr, Decr1, Dexi, Dgat2, Dmgdh,
Dpys, Dusp3, Dynlt3, Ebp, Echs1, Ehhadh, Ei24, Eif5, Enpp1, Fabp1, Fabp7, Fads1, Fads2, Fasn, Fbp1, Fbxo9, Fcna, Fetub, Fmo5, Ftcd, G0s2, G6pc1, Gbe1, Gc, Gjb1,
Gk, Glod5, Glul, Gnmt, Grhpr, H1f0, Haao, Hacd2, Hadh, Hal, Hao2, Hmga2, Hmgn1, Hnrnpm, Hp, Hprt1, Hsd17b2, Hsd17b6, HSD3B, Hspa5, Hspa8, Ier2, Il33, Inhbe, Insig2,
Itih3, Itih4, Itpa, Pnp, Kmo, Kynu, Lamtor1, Laptm4b, Larp7, Lcat, Ldha, Ldhal1, Lhpp, Lman1, LOC100125365, LOC100910973, LOC120101643, Lrp1, Lypla2, Macrod1, Maob, Marchf6, Mdh2, Med1, Mgat4b,
Mlycd, Mmp2, Mpnd, Mrfap1, Mrpl16, Msmo1, Mtarc2, Mtch2, Nap1l4, Napa, Ndufa5, Ndufb11, Nfe2l2, Nit2, Nlgn2, Notch2, Npc2, Nrep, Nsdhl, Nt5e, Oaf, Oas1k, P4hb, Pah, Papss2,
Pck1, Pdia3, Pdia4, Pdia5, Pecr, Pemt, Pgam1, Pgk1, Pgrmc2, Phb2, Pigr, Plac8, Plbd2, Plg, Plk2, Plpp3, Pmvk, Pnrc1, Polg2, Pon1, Popdc2, Ppa1, Ppif, Ppp1cb, Ppp1r3c,
Prg2, Prkd3, Prlr, Prodh1, Prodh2, Prph, Psma1, Psmc1, Psme1, Psme2, Psmg1, Pttg1ip, Pyroxd2, Qprt, Rab29, Rarres2, Rbp1, Rcl1, Retsat, RGD1561181, RGD1565157, Rnase4, Rnf10, Rnf19a, Rpl10,
Rpl12, Rps15, Rps6, Rraga, RT1-Da, S100a9, Sc5d, Sdhb, Sds, Selenop, Selenow, Serp1, Serpina11, Serpina3c, Serpina3n, Serpind1, Serping1, Sert1, Sf3b2, Sigmar1, Slc16a1, Slc22a7, Slc25a10, Slc25a20, Slc25a25,
Slc25a3, Slc38a3, Slc40a1, Slc6a13, Slco1a1, Slco2b1, Smim14, Snrnp25, Snw1, Snx3, Spp2, Srd5a1, Srsf11, Srsf5, Stac3, Stat2, Sub1, Sult1a1, Sult1e1, Sult2a1, Sumo3, Swi5, Tars1, Tcp1, Tfrc,
Timm10, Tle5, Tm4sf4, Tmcc2, Tmed7, Tmem176a, Tmem50a, Trim28, Trir, Tsc22d1, Tspan12, Tst, Tubb4b, Txnip, Tyrobp, Uba2, Ubl3, Uqcrc2, Urah, Urod, Uso1, Usp18, Usp38, Vdac2, Vegfa,
Vtn, Wbp1l, Wbp2, Xpo7, Zfhx4

Gene set: Clotrimazole-52 mg/kg in Corn Oil-Rat-Liver-5d
